Gene set: SCN9A knockdown 96h PC3
Species: Homo sapiens
Database: Enrichr library L1000 Kinase and GPCR Perturbations
Set type: genes differentially expressed after knockdown, knockout, mutation or overexpression of the named gene
Resource: https://clue.io/

Up-regulated or higher (300):
MTMR7, SPRR1B, CDKN1A, CHRNB4, ADAM18, DLGAP1, PHF7, CCDC85B, PORCN, ACRV1, ASB1, SLAMF1, ZFTRAF1, GAK, CATSPERZ, MAN1C1, OSBP2, CDH8, LYPLA2, FUT3, ONECUT1, RTL8A, SSH1, NR6A1, ANKRD12,
ANKRD34C, PHGDH, NKX2-5, C22orf31, NFYC, CHMP5, HPS5, GCM1, PLCL2, HEG1, HBBP1, EEF2, CSTF2T, FOXL2, UBC, SEMA7A, RAD54L2, RPL4, SPTLC3, SPIN2A, RPL41, PSG1, WDR25, FAM120C, ACR,
URGCP, SLC2A1, E2F2, REST, GRB10, KCND3, POLRMT, DDX21, FUT2, ATXN2L, UGT2B15, PRG4, KCNV1, IL20RA, NHERF1, KIR2DL1, DKKL1, KIR3DL1, LRPAP1, DLG2, PDGFA, VAC14, ZBTB7A, RPS23, STAB2,
LILRB5, CTAGE1, DUSP22, INTS15, POLR2A, RPL23A, RPIA, SETD6, TMEM74B, GSK3A, CTSW, DDIT4, KIF17, CDKL2, CACNA1D, B3GALT2, PCDHGA9, ZNF354A, FNTA, BICDL1, TCF4, DKC1, KBTBD2, IGLV4-60, RGS12,
NME8, NPHP1, H2AC4, HK3, RORB, ADRB1, SAP30L-AS1, KEAP1, MYO7A, PCDH11Y, FOXD2, LINC01711, MLN, FRMD1, MED25, TMPRSS5, AOC2, REPS1, TMEM127, WRNIP1, CCAR2, OR11A1, PFKL, CA5BP1, RNF32,
ZNF573, KLHL18, ADGRB2, STXBP5L, NPBWR2, CLN8, DHX8, CDK13, PITPNA, CGA, HTR2A, TLX1, DELEC1, CWF19L1, RIMS2, DDI2, ATP6V1B2, HOXA5, FSD1, KNL1, JMJD4, YEATS2, KCNK12, ACTN2, LRRN2,
RPS12, GSC2, HLA-DQB2, SP4, H3C12, PRSS8, HCN4, ZFP69B, ZNF629, ANKRD10, SH3BP1, MCL1, SEC14L5, NRDE2, APC, ARMC7, IFNA7, UPF3A, UBE2D2, MAPRE3, CEP104, RC3H2, GHR, POU6F1, GPR85,
SDK2, PNPLA4, LOC202181, SIAH1, EEF1A1, GLI1, FBXW11, PGAP3, CNKSR2, NOL10, DOCK5, ACKR5, ABHD6, LINC02249, GDF5, MYRIP, UNKL, OPRD1, NXF2, FSTL4, LOC389906, SETD2, ID2B, CCDC25, HNRNPA1,
HSPA1L, CHRD, TRPM1, OMG, CEP152, SMR3A, STX18, MRPL18, ZCCHC14, VPS26C, BMAL2, RBP3, HEXIM1, TMEM143, FFAR3, GON4L, MIA2, MECP2, ASMTL-AS1, KRTAP9-9, LMO1, ARL4D, MVB12B, CXCR6, USP7,
PPFIA3, CCL13, SH3BP5, DPYSL4, LUC7L3, TNFAIP6, SNORA21, MYO10, RPS2, CD101, SLC35E2A, ZNF701, GTPBP1, PPARA, ATXN3L, ZSCAN9, ARL5A, CA1, SCAF4, MAD1L1, MEP1B, PRPF6, H2BC9, PRB3, LOC79999,
PACC1, NELFB, KANK3, BARX1, AVPR1A, ARSF, CNOT8, SCTR, GAD2, GSTT4, GPT, GRIK5, ADRA2A, CCDC92, RAPSN, PPBPP2, RPS2P45, PRKCE, LGI2, PTPN14, TNFSF12, KIR2DL3, OMP, DGCR5, PHF8,
EYA2, BLCAP, ASPHD1, REV3L, PRB1, ARHGEF38, USP27X, LONRF3, SNRPN, N4BP2L2-IT2, KRIT1, ANKRD55, RPS15, RPL7, ZNF407, TEX12, SPAG6, GNA15, GRIA4, HSD17B7, B3GNT4, HPSE2, TAS2R14, IVD, ADCY10

Down-regulated or lower (300):
ABCB6, ABCG5, ACACA, AGK, ALG12, ALPK3, ALX4, AMELY, ANTKMT, AOC4P, APLNR, ARL1, ARMC6, ARSD, ARVCF, ASCC3, ASF1B, ASMT, ATP1B1, ATP5F1C, ATP5MG, B3GALNT1, BCAS4, BIRC5, BMP6,
BORCS6, BORCS8, C13ORF41, C16orf95, C1QL1, C5AR2, CACTIN, CADM3, CAPN10, CARTPT, CCDC15, CCDC57, CCDC70, CCDC82, CCR6, CD33, CD6, CDC45, CDH22, CEMP1, CERK, CERS6, CES1P1, CFAP410, CFHR5,
CISD1, CLIP4, CLTA, CLTB, COL4A3, COPA, CPLX2, CRCP, CSNK1G2, DARS2, DDX54, DEPP1, DERA, DGKE, DHTKD1, DNAJB12, DNM1, DOCK4, DSCC1, DSPP, DTYMK, DUS1L, DYNC1I2, E2F3, ECE2,
EFHC1, EIF4G2, ELAC1, EMC1, ESPL1, ESRRB, EXOC6B, EXOSC1, FADS3, FAM110D, FAM174B, FANCA, FANCI, FASLG, FBXO38, FIP1L1, FJX1, FUT7, FZR1, GABPB1-IT1, GABRG3, GALR1, GAPDHS, GCAT, GCLC,
GDNF, GFER, GFI1B, GGA2, GJA8, GLIPR1, GLP1R, GP2, GPD2, GSTM2, GUSB, H1-1, HACL2, HAP1, HCRTR1, HEXA-AS1, HFE, HJURP, HLA-F-AS1, HMG20B, HMGCS1, HOXA3, HOXB3, HROB, HUNK,
IGFALS, IGFBP7, IGHMBP2, IL12RB1, IL2, IL36G, IL9, IMPG2, INSIG1, INVS, ITGB5, KAT5, KCNAB3, KIF1C, KIR3DL3, KL, KLHL1, KLHL11, KLRC4, KXD1, LIN37, LLPH, LMX1B, LOC399904, LOC81691,
MAD2L1, MAP7, MARCHF2, MATN2, MKRN3, MMS19, MPZL1, MTMR12, MTNAP1, MYDGF, MYH6, MYL7, MYNN, MYOG, NAGLU, NARS2, NBAS, NBEA, NCAM1, NCAPH2, NDUFAF5, NEK2, NEUROG1, NFX1, NGB,
NIPSNAP1, NKX6-1, NMRK2, NR2F1, NT5M, NTN3, NUDT7, NUP188, OCEL1, OCLM, ODZ3, OPRM1, OR2H2, OR7E19P, ORMDL2, OSGIN1, PAAF1, PAQR4, PAX1, PC, PDCD6IP, PDE10A, PDHB, PDX1, PEBP1,
PELP1, PER1, PHKA1, PHOX2B, PIN1, PIWIL1, PLAAT2, PLEKHA4, PLPPR2, PLS1, POLR3F, PPIL2, PPP2R5A, PPP2R5C, PRIM2, PRKACG, PRKAG2, PRR11, PSMD5, PSME2, PSMG2, PSPN, PTPRM, PURG, PVT1,
PYCARD, RAD50, RAD51, RAMP2, RANBP1, RANBP2, RB1, RHO, ROM1, RPL37, RPL39, RPL3L, RPL6, RRP1B, RSL24D1, RSU1, SC5D, SCLY, SEC14L2, SLC12A4, SLC26A10P, SLC29A2, SLC35A1, SLC35F5, SLC9D1,
SLCO1C1, SNX29P2, SPACA1, SPATA31C2, SSTR1, SSTR4, STK11, TAS2R7, TBC1D13, TBX4, TCF3, TCL6, TCP10L3, TEX11, TEX13B, TFPI2, TGFB3, TIMM9, TLCD3A, TMEM161A, TMEM223, TMEM50A, TMEM80, TMEM97, TNK2,
TPT1P8, TRGV5, TRIM68, TRPA1, TSLIG3A, TTC9, TTLL3, TYMS, UBE2N, ULK4, WDR62, WNT8B, WSCD2, YAP1, YPEL1, YTHDF3, ZFC3H1, ZKSCAN1, ZNF175, ZNF215, ZNF224, ZNF234, ZNF286A, ZNF350, ZNF646
